Gene list: CPC009 MCF7 6H-BRD-A86792397-10.0
Species: Homo sapiens
Database: Enrichr library LINCS L1000 Chem Pert
Set type: genes differentially expressed after treatment with a drug or compound
Resource: https://clue.io/

Up-regulated or higher (35):
- ACAA2 (acetyl-CoA acyltransferase 2)
- ADAM10 (ADAM metallopeptidase domain 10)
- ALPK1 (alpha kinase 1)
- AQP7 (aquaporin 7)
- ARHGAP28 (Rho GTPase activating protein 28)
- ATXN1 (ataxin 1)
- BAX (BCL2 associated X, apoptosis regulator)
- CCKAR (cholecystokinin A receptor)
- CD40 (CD40 molecule)
- CDHR1 (cadherin related family member 1)
- CNOT7 (CCR4-NOT transcription complex subunit 7)
- COL4A3 (collagen type IV alpha 3 chain)
- COPZ1 (coat protein complex I subunit zeta 1)
- CREM (cAMP responsive element modulator)
- CTSS (cathepsin S)
- CTSZ (cathepsin Z)
- CYP2J2 (cytochrome P450 family 2 subfamily J member 2)
- DDAH1 (dimethylarginine dimethylaminohydrolase 1)
- DOCK9 (dedicator of cytokinesis 9)
- ECD (ecdysoneless cell cycle regulator)
- EHD3 (EH domain containing 3)
- FBXO9 (F-box protein 9)
- FFAR2 (free fatty acid receptor 2)
- ITFG1 (integrin alpha FG-GAP repeat containing 1)
- KCNK1 (potassium two pore domain channel subfamily K member 1)
- KIF22 (kinesin family member 22)
- KLHL23 (kelch like family member 23)
- LAGE3 (L antigen family member 3)
- MAP2K2 (mitogen-activated protein kinase kinase 2)
- MEIS3P1 (Meis homeobox 3 pseudogene 1)
- MTMR7 (myotubularin related protein 7)
- NBR1 (NBR1 autophagy cargo receptor)
- NCR3 (natural cytotoxicity triggering receptor 3)
- SEC63 (SEC63 protein translocation regulator)
- SYNGR3 (synaptogyrin 3)

Down-regulated or lower (22):
- LINC00472 (long independently transcribed non-coding RNA 472)
- MAPKBP1 (mitogen-activated protein kinase binding protein 1)
- IFI44L (interferon induced protein 44 like)
- CETN3 (centrin 3)
- ZSCAN18 (zinc finger and SCAN domain containing 18)
- ITGA2 (integrin subunit alpha 2)
- KRT13 (keratin 13)
- AFF1 (ALF transcription elongation factor 1)
- IDUA (alpha-L-iduronidase)
- KCNMA1 (potassium calcium-activated channel subfamily M alpha 1)
- ITGA2B (integrin subunit alpha 2b)
- AOX1 (aldehyde oxidase 1)
- GAPDH (glyceraldehyde-3-phosphate dehydrogenase)
- AGER (advanced glycosylation end-product specific receptor)
- SYNRG (synergin gamma)
- CRB1 (crumbs cell polarity complex component 1)
- ITGBL1 (integrin subunit beta like 1)
- PSORS1C2 (psoriasis susceptibility 1 candidate 2)
- BEX4 (brain expressed X-linked 4)
- CLCNKB (chloride voltage-gated channel Kb)
- ZSCAN2 (zinc finger and SCAN domain containing 2)
- APBA1 (amyloid beta precursor protein binding family A member 1)
